Organism: Homo sapiens
Source: Enrichr library LINCS L1000 Chem Pert Consensus Sigs
Set type: genes differentially expressed after treatment with a drug or compound
Resource: https://maayanlab.cloud/sigcom-lincs/#/Download

Up-regulated or higher (246):
G3BP1 EFEMP1 KLF10 NID2 EDEM3 RPA3 CTSH GCLM CA4 CASP3 SLC16A1 MOSPD1 NDP MDFIC BNIP3L ZCCHC10 LEF1 CHIC2 BASP1 RPS5 GSTM3 CDC42EP3 CCT5 CCNB1 PLTP
LYPLA1 UCK2 GCLC COL4A5 NOC3L AR CRABP1 PDZD8 KRT5 C3 GSTO1 TFPI TCEAL9 UGT2B17 SH3GL3 C2 ENC1 SEMA4A RAP1GDS1 CADM1 GPR37 CSTF2T PLAC8 SLC39A8 NEDD9
KLK6 ADA SEMA3C SAP30 BCL10 MINPP1 SLC27A5 CHSY1 CA2 ADH5 GTF2E1 PLOD2 DNAJC15 ZFP36L2 MYH10 MT1X DCK TLE4 NT5DC2 CKS2 C1GALT1 WFS1 ISG20 TRAPPC3 METTL9
IL6 NAT1 ICAM3 S100A9 ZG16 CAMKK2 RPA2 STAG3 PFN2 EVI2A CHPT1 TUBB2A MT1M LXN KRT6B SSBP2 SAR1B ID3 MICALL1 LBP STXBP3 STK26 HLA-DQA1 GGH ALCAM
FNDC3B CLC TUBA1A RAI14 ERLIN2 COPS4 MT2A IVNS1ABP DUSP2 CNOT4 ID2 STC1 KYNU RNF167 ACLY CEBPD FUT9 FAM216A MT1HL1 ATG4A EHBP1 CA12 CAMK2N1 PLS3 LPAR1
BEX3 SERPINI1 MT1F GIMAP5 DAPK1 AREG GNA15 HSD17B11 RAPGEF2 STK17A COA3 UCHL1 TPST2 DNAJC6 DHRS9 HTRA1 GJA1 SLC35A3 UBE2A MT1G EFHD1 CSTA PPP3CA TBX2 BID
STMN2 CD69 EIF1AY P4HA1 NOTCH1 FAM3C KCNJ2 KLK5 MGAT2 IGFBP4 PTGER4 GABARAPL2 RASGRP1 SNX7 NFAT5 DYNLL1 INTS6 FOXO1 SYT1 TNFAIP6 FEZ2 AK4 SLC26A2 SNRPG ASF1A
RUVBL1 PI3 GALNT1 HPRT1 ADH1C HSPA2 TCTN1 TMEM165 AHR CGRRF1 RUNX1 COL11A1 COMMD8 COL4A6 EGR3 ABHD4 CTSC LOXL1 EGR1 ZNF200 RPS4Y1 DOCK4 MFAP2 MAL SMYD3
CD36 POLR2F MT1H RIMS3 PTPN7 NMB LOX AKAP11 AOC1 MED28 KDM5D SELL MSMO1 KRT6A ATF1 ASB13 EDN1 LCK IL1R1 MAOA TMEM47 COXFA4L2 PSMD10 EGR2 MYB
FOS HPGD DAD1 SPRR1B ENPP4 GATA3 PRF1 MPC2 SLC4A4 WASL FOLR2 SLC25A46 TSPYL5 THBS1 NUDCD3 RHOH HEY1 TMEM106B F2RL1 CCNC MT1E

Down-regulated or lower (244):
RPL10, NEFH, MYOF, PRP4K, GOLGA8A, SERPINE2, BCR, TLE1, OLFM1, MX1, CTSZ, TGFA, KCNK3, PPM1H, HOMER2, HOOK2, UCKL1, DDX11, CPE, ENAH, HSPB7, S100P, MCUR1, NUSAP1, PCP4,
NFIB, CDC42EP4, MSLN, RABEP2, EPHA2, MITF, FNBP1L, ZNF91, FPGS, FDPS, TIMELESS, MKNK2, WIF1, MAFB, PTK2, PCSK1, BAMBI, SCD, DDB2, CAPN2, SERPINB5, MLXIP, MMP7, TESC, NPIPA1,
POSTN, FILIP1L, APOD, HSPB8, ANXA2, EDF1, TCN1, METRN, CHST3, KAT6B, HSP90AA1, FHL1, ELP1, DES, ST3GAL6, STUB1, MELK, FSTL1, AZGP1, CRISPLD2, PRAME, TUBB6, PPP3R1, SMAD7, GNA11,
CNR1, DHCR24, HBB, CLDN4, ECI1, E2F2, SRPX, PTPN3, RFC2, MGP, ST3GAL5, PRKCA, CLGN, ACSL3, PODXL, MAGEA6, CARD10, SMC1A, GRIA2, PRKCH, ADD3, PGGHG, INPPL1, RAD51C, OSBPL10,
ARGLU1, CD163, UBE2G2, ANKRD11, PDZD2, PRR15L, AK1, LUM, LGR5, SORBS1, TSPAN8, ROBO1, NPTX2, NKTR, KPNB1, LRP4, RBM6, RCBTB2, MYO6, DMD, HIP1R, HNRNPA1, CSTB, CCND2, TIMM22,
NACC2, FUBP1, TRIM14, TRIM9, HSPA6, YTHDF1, ARHGAP29, DNAJB6, ATP6V1G1, KLHL41, PNN, TPM2, OAS3, PSMB8, CCNL2, CGA, TMC5, ABCC3, GATM, MN1, LYZ, FADS1, LPIN1, RASA4, DMXL2,
TM4SF1, CPM, MYBPC2, PERP, RBM5, SPP1, MATN2, DACH1, SPINT2, HMGN3, PIP, LYPD1, VDAC1, MPHOSPH9, CRIP1, PBX1, CPB1, HAL, TNIK, SREK1, DBI, ACKR1, SPRY4, HIP1, ABCB6,
TMBIM6, DGKZ, CD9, ALDH1A2, QPCT, ITPRID2, ACOT9, ITGA6, ID4, KANK1, SDC3, LPP, KHDC4, P4HB, L1CAM, PLXNB2, PLPP2, CAPN7, LUC7L3, RSRP1, CIT, SCG2, VGF, RPS6KA1, NXN,
LMO4, ATP5F1D, AXL, WASF3, ZBTB20, RRS1, C2CD5, PDE8B, TNFAIP2, THBS4, IGFBP6, CLTA, SPRY2, CFD, ALDH2, CAPRIN2, CACNA1D, CRISP3, TMEM87A, MGLL, DDX21, SYNM, SORBS2, NUPR1, PTTG1IP,
C2CD2, RELB, TIMP4, UPF3A, CALML5, HMOX1, TGFB1I1, SLPI, TOB1, RAB4A, HNRNPA3, SOX9, PRKAR2B, RASSF1, LONP2, GPD1L, COL15A1, LGALS8, TMT1A

Gene set: Proquazone
